# CRCGN008_HEPG2_24H:O22

Organism: Homo sapiens
Source: Harmonizome dataset Carcinogenome Chemical Perturbation Carcinogenicity Signatures
Set type: small molecule perturbation
Association: gene-small molecule perturbation associations by differential expression of gene following small molecule perturbation
Measurement: gene expression by L1000 assay

1-hydroxyanthraquinone 5.0 um perturbation at 24 h in HEPG2 (Carcinogenome)

Increased expression (52):
GPER1, HOXA10, RRS1, CHMP6, MYLK, HLA-DMA, C2CD2, SQOR, EGF, ABHD6, GSTZ1, GATA3, NOL3, LPAR2, MAP7, HOXA10-HOXA9, CYCS, SLC75A1, CEBPD, IKZF1, JADE2, SSBP2, WDTC1, CRIPTO3, LOC122526780,
CORO1A, CMAS, DNAJC12, TLR4, NSDHL, MYOT, SYNM, SPEG, GAGE1, NOSIP, CD40, COL8A2, SRC, GNAZ, GPATCH8, NUP153, GPHN, PAQR5, METTL25B, FAM50B, LRRC2, CIAO3, SECTM1, RAP1A, RHBDF2,
PHF13, UTP3

Decreased expression (38):
VAT1, ZNF586, ADI1, NUP85, CNDP2, OXA1L, IARS2, CCDC86, HERPUD1, HSD17B11, PCCB, PRPF4, ARID5B, JPT1, MAPK13, MRPS7, DDX3Y, ICAM3, CRK, CCNB2, ZMIZ1, MRPL58, KCTD2, WASHC4, RNF167,
FBXL12, DDIT4, GRB2, NRIP1, HSPA8, CDR2L, ACOX1, ATP5PD, SAP30BP, EIF4A3, FHL2, ASRGL1, SPOUT1
